# AK045415 experiment 22

Organism: Mus musculus
Source: LncRNA2Target, expression changes after lncRNA knockdown or overexpression

Genes that go up (1250):
Spn, Acot10, Golga5, Wdr81, Olr1, Tm4sf1, Itga9, Cpne2, Cers5, Fam216a, Mmp17, Tcap, Gdf11, Reck, Tmem165, Canx, Acsl4, Stam, Cacng5, Plxdc2, Rab30, Gp1bb, Nudcd1, Mylk, Plcb3,
Ndel1, Degs1, Pwp1, Epha2, Cdkn2b, Tubb5, Smim3, Tgfb1i1, Tpbg, Ramp1, Ak5, Bdnf, Ret, Snx18, Creb3l2, Anln, Cmtm3, Sdc2, Spint2, Lrrk1, Cyb5r1, Hck, Uchl1, Pdlim5, Fmr1,
Hs6st2, Aebp1, Crybg3, Sytl1, Tnk2, Phlpp1, Rad1, Tcf12, Dnajc10, Dynlt3, Cyba, Cmah, Cyp3a44, Herpud1, Neat1, Btnl10, Itpr1, Stx7, Ehbp1l1, Simc1, Rcn2, Vasn, Strn3, Epb41l3, Cemip2,
Mllt11, Ptpn12, Fbln2, Myom1, Zfp37, Cd248, Hif1a, Ecm1, Msn, Slc15a4, Trim39, Nkd1, Ltc4s, Lmcd1, Akr1c21, Ttll1, Sec23a, Rnf111, Vash2, Sdc3, Plekho1, Top3b, Sptbn1, Pold4, Usp39,
Fbn1, Ereg, Map4k5, Sox13, Samd4, Tfpi2, Pappa, Zfp46, Ak1, Mtpn, Bex3, Tmem63a, Gpr180, Kctd10, Spata6, Gask1b, Utp20, Wdhd1, Phlda3, Rap2a, Rexo2, Kif5b, Arl8a, Alpl, Cttn,
Adamts5, Krr1, C1ql3, Mok, Jun, Ctnnb1, Pakap, Dock7, Lrrk2, Akr1c13, Cdh3, Efna4, Fhdc1, Grb14, Timp1, Selenom, Tpm4, Meis2, Stx3, Anxa5, Psmd8, Derl3, Prelp, Pdrg1, Chmp3,
Cltb, Slc12a6, Rilpl1, Acta1, Nrcam, Mcub, Slc1a6, Slc34a2, Jkampl, A930012O16Rik, Esm1, Dennd5a, Cdh10, Dcaf15, Dbndd2, Fzd8, Cyth3, 4833439L19Rik, Mfap5, Ift57, Mindy3, Panx1, Serpina10, Specc1, Gt(ROSA)26Sor,
Actc1, Rnf32, Sec63, LOC100861722, Cbr3, Prl6a1, Ccng1, Myo1b, Wrnip1, Bpgm, Ddx25, Bltp3b, Mgmt, Ikbip, Clec1b, Pole2, Enc1, Lpp, Wdfy1, Ephb3, Exosc9, Plaur, Slc6a17, Cdyl, Parva,
Plcb4, Ostc, Thbd, Ripor2, Zfp521, Sipa1l2, Pip4k2a, Reln, 5730408K05Rik, Myo1d, Trim59, Eef1e1, Serpinb6b, Cldn10, Arhgef2, Dmd, Ltbp2, Ddx1, Tln1, Pilra, Ctnnd1, Nav2, Vsx2, Spart, Cck,
Erg28, Nectin2, Fzd5, Guca1b, Bcar1, Ripk3, Magohb, Abcg2, Tgfbr1, Pfn2, Muc20, Ppp1r2, Cldn13, Cpe, Pdgfa, Tspan4, Limch1, Rchy1, Ptgis, F3, Pdcl, Inhba, Crim1, Fosb, Rerg,
Cxcl14, Maff, Lamc2, Smad1, Nsmce3, Glce, Ddr1, Tceal8, Serinc3, Clba1, Tgfb2, Wdr46, Prrc1, Rock2, Manf, Cap2, Rassf5, Acta2, Hspa2, Sema4f, Lima1, Pmepa1, Etv5, Fkbp11, Spop,
Pcdhb2, Emd, Rcn1, Errfi1, Atp1a1, Rnmt, Smad4, Tmem39a, Rrp15, Dusp12, Ccn3, Hmgxb4, Enpp1, Kif2a, Ttc28, Prdm4, Ahnak, Galnt7, Trim16, Atmin, Csrp1, Kdr, Aadat, Steap1, Ackr3,
Tslp, Soat1, Celf4, Rasa2, Krtap12-1, Ets1, Prmt3, C1galt1, Plxnc1, Pdlim4, Ada, Tmem209, Ankrd1, Adam10, Mafk, LTO1, Tspyl1, Abi3bp, Ptprf, Egfl8, Dtna, Socs5, Myadm, Slc16a4, Serpina3n,
Tgfb3, Tmem37, Sgk1, Rnf145, Polm, Myl12a, Loxl3, Creld2, Trpv2, Pdia4, Vmp1, Vopp1, Casp8, Hebp2, Ptger4, Trac, Tsg101, Pter, Sh3gl3, Fkbp1b, Srf, H2-M9, Dnajc18, Srfbp1, S100a6,
Slc38a1, Ccn5, Cstf3, Ccna1, Gpc3, Rab21, Plekhf1, Slc39a7, Dpysl3, Pcnx4, Tpd52, Ifrd1, Bicd2, Ccnd1, Lif, Serpine1, Abracl, Mfhas1, Stard13, Rgs4, Tmem19, Thyn1, Dbn1, Myef2, Ajuba,
Fabp7, Calu, Itgav, Rnaseh1, Niban1, Map4, Tead1, Snap47, Tdrd7, Macf1, St3gal2, Sik1, Jdp2, Pstpip1, Phldb1, Golt1b, Cmtm7, Guca2a, Uggt2, Smad7, Pdzrn3, Niban2, Tpm1, Itgb1, Hbegf,
Bmp10, Krt81, Cyp4f16, Asb3, Myh11, Il1rn, Peg12, Cd209c, Nfatc2ip, Ppme1, Fes, Igfbp2, Bach2, Plekha3, Ntn4, Tubgcp3, Rai14, Lynx1, Eng, Krit1, Man2a1, Lmod1, Pdlim7, Cavin4, Calhm2,
Tex15, Kpna4, Dusp8, Icam1, Plxnb2, Mycbp2, Timp3, Xpot, Svil, Crip1, Hmga2, Hs6st1, Bean1, Cd96, Klf4, Cryab, Sh3bp4, Gstm6, Cnn1, Basp1, Afg2a, Capg, Rnf138, Abcc1, Vegfc,
Col12a1, Sh3bgrl, Rab32, BC048403, Csgalnact2, Kdelr2, Mical2, Snap23, Sphk1, Cd59a, Gjb2, Gli2, Top1mt, Cacna1c, Gng10, Rell1, Dctn6, Plek, Metrnl, Klk1b24, Appl1, Ugdh, Rnf128, Il1r1, Ptbp2,
Hc, Nr1d2, Ppy, Ephx1, Rsu1, Arhgef25, Nucb2, Adss, Acvrl1, Bgn, Ptprz1, Ggta1, Siral2, C1qtnf3, Exosc1, Vdr, Gpr153, P2ry6, Ppp1r18, Fas, Pitpna, Cdkn1a, Inhbb, Traf5, Crk,
Ficd, Or13j1, Gclc, Gemin7, Tmem38b, Diaph3, Ripk2, Pbx3, Capn2, Gadd45g, Oat, Ugcg, Serpine2, Trappc4, Dhps, Bag2, Nap1l1, Slc20a1, Dnm3os, Pkia, Sytl2, Homer3, Tmod3, Chic2, Chpf2,
Gadd45b, Polk, Fstl3, Gpc6, Wdr1, Plekhg2, Ica1, Selenos, Sbds, 1810009A15Rik, Crlf1, Adcy7, Cd24a, Pcp4l1, Plec, Pepf, Rflnb, Plpp1, Mdn1, Smarcd3, Akip1, Runx2, Rab8b, Adam19, Prkd1,
Bace1, Amotl2, Krabd3, Kazn, Cklf, Il10rb, Suco, Lrrc8c, Klk8, Nox4, Nectin3, Phldb2, Col2a1, Pi15, Rhoj, Mpdz, Nars1, Loxl1, Pdcl3, Nqo1, Ctdp1, Osmr, Nxph3, Lbh, Sla2,
Ahcyl1, Rab23, Igfbp7, Hoxb2, Gdnf, Nedd9, Tafa5, Gsta3, Tnfrsf1b, Ttc39b, Prkg1, Thbs2, Efhd2, Msmo1, Axl, Rock1, Duoxa1, Frk, Skp2, Pea15a, Anxa1, Flnc, Col8a1, Ckap4, Notch3,
Thy1, Limk2, Sdc4, Kap, Fndc1, Oxtr, Myof, Tbc1d19, Smco4, Aqp1, Rassf7, P3h4, Dnajc5b, Utp11, Ccdc102a, Creb3, Dnmt1, Gopc, Rrm1, Rap1b, Fn1, Adamts1, Arhgap1, Nek6, Jam3,
Rasl12, N4bp1, Tmsb4x, Hsd17b7, Notch2, Osbp, Chst2, Rasl11b, Adora2b, Svep1, Slco3a1, Rxylt1, E2f6, Flna, Wnk1, Dysf, Hoxc13, Bok, Fez1, Suv39h2, Il6, Arpc4, Serpinb1a, Erbb2, Rassf1,
Apaf1, Nkd2, Crlf2, Sgce, Myc, Armcx2, Lclat1, Enoph1, Oosp1, Tiam1, Zfp764, Srsf9, Emcn, Zfp90, Smad6, Ap3m2, Noc3l, Arf2, Lrrc42, Dlg3, Tagln, Clec4d, Sdf2l1, Ranbp1, Galnt16,
Csf1, Fblim1, Edn1, Cd53, Mustn1, Ofd1, Mthfr, Rbpj, Anxa3, Has2, Scel, Gfpt1, Mtmr10, Marcksl1, Trip6, Sh3bp2, Cavin3, Lrrfip1, Tnc, Rn18s, Ms4a7, Caml, Pdpn, Tmbim1, Ascl3,
Marcks, Lims1, Gjc1, Pigm, Chmp5, Tubb3, Serpinb9b, Rccd1, Ndrg4, Rusc2, Tnfrsf10b, Psrc1, Snapc3, Fli1, Epha4, Usp13, Rpa1, Clptm1l, Cd44, Klf7, Prl4a1, Fyn, Inpp1, Avpr1a, Bbox1,
Ube2d2a, Tmtc4, Mak16, Ccn1, Fbxw7, Tvp23a, Cct7, Adam9, Spry2, Gmppb, Actr2, Septin7, Becn1, Iqgap1, Lamb2, Myo1h, Ddit4l, Stbd1, Glis2, Ctbp2, Lasp1, Tbpl1, Rnf157, Ebna1bp2, Ccl11,
Wnt2, Prrx1, Tmem35a, Fbxo17, Plau, Npr3, Dok1, Mical1, Agfg1, Neo1, Ptprk, Fam114a1, Ppp1r14a, Nin, Dync1li1, Cyp2f2, Rnf2, Pik3c2a, Fosl1, Fbxo25, Pias2, Mdm2, Fbln5, Elac1, Krt19,
Sh3yl1, Tars1, Fer, Itgb5, Ly6i, Ch25h, Lce1i, Acvr1, Arpc2, Dnajb4, Hpcal1, Rtl6, Apbb2, Thbs1, Zfp52, Tes, Fam91a1, F2rl1, Capzb, Pls3, Tuft1, Cds2, Arl5a, Clasp2, Tbcb,
Rab11a, Flot1, Pcdhb9, Htra2, Bcl10, Atp11a, Cybc1, Rab20, Aanat, Decr2, Wnt5a, Ei24, Ext1, Vamp4, Pkp2, Tpm2, Cox18, Zbtb1, Efnb2, Palld, Hamp2, Ptpn9, Lpin3, Yipf5, Scml2,
Phtf1, Fjx1, Gng12, Pros1, Serpinb6a, Timp2, Tead2, Ehd4, Maoa, Klc1, Ube2t, Atp2c1, Rras2, Rpn1, Tsc22d1, Tmcc2, Mdfic, Prmt2, Igkv12-46, Tcfl5, Aprt, Kpnb1, Arhgef28, Tnmd, Gstm5,
Zfp605, Uba5, Cnn3, Adcy3, Rrm2, Actn1, Cnn2, Itga5, Tubb6, Boc, Rlig1, Hspb7, Cgref1, Wsb1, Utp18, Gnai3, Sh3bgr, Bmp1, Calhm5, Arhgef5, Maged2, Etv6, Rnf130, Pard6g, Cd9,
Arid5a, Ccl2, Fbxo11, Fzd2, Cited2, Nckap1l, Mpp4, Fermt2, Cap1, Cpxm2, Hook2, Foxc2, Zfp688, B3gnt2, Stard3nl, Slit2, Gabrb1, Atp1b1, Dusp6, Fam13c, Frmd6, Slco2a1, Ptprg, Cdc42ep3, Ndn,
Ski, Efnb1, Actg2, Cfl2, Tceal9, Pcdhb22, Fzd7, Hoxd8, Cda, Zfp281, Fbxw9, Slurp1, Rapgef1, Tgif1, Septin8, Kctd11, Spats2l, Mrtfa, Sec24d, Golim4, Tk2, Pde1b, Aldh18a1, Ssr1, Wwc2,
Ptprn2, Ptrh1, Swap70, Wipf1, Nudt4, Ces1c, Kras, Naalad2, Serpina3g, Rin1, Rlf, Kdelr3, Zfp54, Ehd3, Lgalsl, Kifap3, Vcl, Ppm1b, Adm, Ctps1, Kcne4, Lims2, Mlf1, Col4a5, Cald1,
Selenof, Speer3, Cyp26a1, Tmem128, Bcat1, Dnajb13, Slain2, Papss2, Nop16, Sftpc, Dnmt3l, Shprh, Fgf7, Krtap28-13, Fosl2, Ccn4, Pdgfc, Nlgn2, Sfrp1, Dnajc12, F2r, Zyx, Slc25a24, Fmod, Rec8,
Sh3bp5, Ezr, Prss23, Galnt4, Ca8, Myo1c, Phc1, Jam2, Acot2, Ccdc6, Col5a2, Nnt, Il1rl1, Klf2, Pcdhb17, Fstl1, Cdk18, Slamf9, Kctd5, Flnb, Cd81, Trnt1, Cxcl5, Krtap21-1, Asns,
Tspan2, Ncam1, Rnf149, Fam174b, Igdcc4, Socs6, Foxn2, 2010204K13Rik, Ptx3, Naf1, Akap12, Snx4, Trio, Actn4, Actr3, Irag1, Ralgps2, Fscn1, 4930429B21Rik, Phlda1, Ier5, Pak1, Hspa1b, Synpo, Grem2,
Myl9, Med17, Rrp36, Dlg5, Tug1, 1810055G02Rik, Slc1a4, Scamp1, Ifngr2, Ror2, Lsp1, Dennd2b, Dact1, Dstn, Tnfrsf12a, Wls, Slc13a2, Serpinb6c, Rgs16, Aebp2, Dcxr, Ldb3, Myh9, Efs, Adamts4,
3110040N11Rik, Magi1, Fhl2, Nans, Large1, Eppin, Nsun2, S100a3, Prg4, Lyn, Nup107, Zfp329, Zfp948, Ednra, Sox11, Prmt6, Zc3h7a, Dlg1, Elk3, Zdhhc14, Hars1, Plk2, Zyg11a, Zfp944, Hdgfl3,
Galnt11, Rrp8, Klf6, Rem1, Akt3, Hip1, Vamp5, Serp1, Gpc4, Parp8, Kcnd1, Cacna1g, Dusp1, Osbpl5, Lxn, Ptgir, Faap20, Khdrbs3, Pcdh7, Aopep, Tspan6, Cacna1a, Tmem47, Sh3kbp1, Loxl2,
Meg3, AU021092, Itfg1, Jak2, Ppp2cb, Dst, Cyp1b1, Tnfaip1, Plac8, Zfp239, Cpq, Slc30a7, Unc5b, Snord14e, Pdlim1, Pigf, Pcsk6, Tmem45a, Wfdc18, Id4, Bmp4, Acot9, Colec12, Tiprl, Magee1,
Susd6, Ric8a, Myo9b, Pop4, Ier3, Rab31, Camk2g, Pbxip1, B4galt3, Wwp1, Rb1cc1, Tagln2, Glipr2, Tmem267, Gcnt2, Man1a2, Coro1c, Cfi, Slc34a1, Hoxa1, App, Slc2a10, Tmem263, Sri, Sertad1,
Ralgapa1, Slc7a11, Tsku, Nt5c, Gpx1, Wdr36, Sgca, Ccl7, Clint1, Fhl1, Pprc1, Glipr1, Rnd3, Arid5b, Gpx8, Vasp, Slc7a3, Ccl8, Pmp22, Grem1, Aadac, Lst1, Tnfaip2, Esd, Csgalnact1,
Map4k3, Klhl26, Fmnl3, Spry1, M6pr, Emp3, Rab2a, Kcnk13, Prkar1b, Sec13, Ubr1, Id1, Fez2, Syne1, Runx1, Prepl, Far1, Hnrnpab, Scgb3a1, Tfec, Yap1, Nbea, Nprl3, Wnt11, B4galt6,
Sfxn3, Zmat3, Slc39a6, Asah1, Cemip, Mapk12, Gdf15, Pmaip1, Stt3a, Enah, Pdia5, Smoc2, Fignl1, Pus7, P3h3, Sox9, Map1s, Farp1, Fgf18, Hs2st1, Ggcx, Pdlim2, Mgat2, Hes1, Ctla2b,
Antxr1, Lbr, Csnk1e, Cbarp, Chac1, Skil, Ccn2, Cxcl1, Pdgfrb, Ahr, Col14a1, Fst, Kcnab1, Ryk, Snord22, Tanc1, Poli, Tmem70, Efemp2, Vangl2, Mllt3, Crlf3, Ctbs, Id3, Lats2

Genes that go down (1442):
Tmco4, Abhd15, Ntrk2, Tmem106a, Bbln, Nop53, Mmab, Atp5f1a, Slc35a4, St3gal1, Aplp2, Mapk6, Fkbp5, Slc39a9, Ncapd2, Numa1, Tomm40l, Ube4a, Dcaf4, 2310011J03Rik, Tdo2, Tspan14, Vps72, Fzr1, Sntg2,
Mfn2, G0s2, Smim48, Nrp2, Fam89b, Pla2g12a, Zfp703, Elmod3, Plekhh3, 1600014C10Rik, Ppp1r11, Pmvk, Atg4d, Cyp2a12, 2310061I04Rik, Acvr1c, Adi1, Mis18bp1, Zfp771, Tiparp, Slc16a1, Macrod2, Gpr15lg, Cep15, Itgbl1,
Pfkl, Arl6ip1, Ccnt1, Mrps15, Hvcn1, Cidea, Bsg, Gk, Pgp, Orm1, Stard7, Ighm, Emc6, Glul, Ptms, Stxbp2, Mndal, Sh3bgrl2, Slc26a6, Ndufaf4, Opa3, Fkbpl, Ndufa5, Coq7, Pdss1,
Mzt2, Slc25a51, Pbld2, Scn1a, C3, Gja1, Vgll4, Ttpa, Nos3, Ubn1, Tmem60, Atg101, Qsox1, Cdo1, Zbtb7a, Tmem250, Gbe1, Oxsm, Mul1, Rilpl2, Copz1, Klhl24, Isyna1, Nampt, LOC100861853,
Tmem140, Chchd10, Pfkfb1, Slc5a6, Natd1, Cox19, Ppa2, Acad10, Camp, Supt6, Ak2, Bcs1l, Cbr4, Mgarp, Mrpl18, Mrps11, Lrp6, Dusp22, Tob1, Cenpx, Dusp18, Gstt2, Tomm40, Sfxn1, Entpd2,
Gpt2, Plin4, Cfd, Aco1, Ormdl3, Epor, Rdh12, Jak3, Dguok, Mrpl50, Nap1l4, Btd, Gucy1b1, Get3, Hoxb8, Pla2g15, Heph, Dhx9, Aspm, Enpp2, Echs1, Dgat2, Ptn, Osbpl11, Ehhadh,
Cables1, Prrx2, Dmac2, Pcyt1a, Igbp1, Shmt1, Psmb7, Ddhd2, Timm8b, Dapk1, Urod, Etfdh, Zfp36, Timm50, Mpc2, Mto1, Me1, Rad23a, Bckdhb, Acadl, Zfp91, Pigq, Mmachc, Tnpo3, Dnmt3a,
Miga2, Sema3a, Cluh, Retn, Agpat3, Hacl1, Adipor2, Pnpla3, Fbrs, Ypel3, Rxrb, Tmem243, Lbp, Glud1, Mcee, Pcsk4, Rtn4ip1, Dbt, Rab5if, Cuta, Tysnd1, Alpk2, Letm1, Cxcl12, Fcgrt,
Coq10a, Phb1, Timm44, Brms1, C1qtnf6, Il15ra, Fbxo31, Cyp2c50, Pnpla8, Asf1b, Ddt, Pfkm, Atxn7l3b, Osbpl1a, Elovl3, Zmym5, Ophn1, Retsat, Ndufs1, Amacr, Klf15, Uqcr10, Josd2, Rbck1, Afg3l2,
Hibch, Fdx1, Pla2g4f, Cox15, Myf5, Pex13, Mt2, Arxes2, Abcd4, Slc16a6, Dolpp1, Abcb6, Rpia, Narf, Ddit4, Trpt1, Apoc3, Mrpl55, Ift122, Calml4, Rmdn3, Fam162a, Kcnk3, Micos10, Alas1,
Mlx, Eral1, Slc25a44, Derl1, Ap1b1, Gga2, Mxd4, Ifitm2, Vipas39, Gamt, Smoc1, Pparg, Rmnd5a, Atg14, Mrpl34, Mrpl49, Zp3, Mrpl44, Mff, Mif4gd, Gmpr, Matn2, F7, Mcat, Epb41,
Phb2, Psmd4, Marveld1, Slc27a1, Dpep1, Ubqln4, Retreg3, Dnajc15, Mug1, Acyp2, Dera, Aldh6a1, Armc1, Pxmp4, Gpd1, Qars1, Pex14, Hsd17b10, Ncln, Ptges, Diablo, Aurka, Racgap1, Ptdss2, Cdkn1c,
Dld, Glrx, Zfyve26, Coq9, Ppif, Sdhc, Oxct1, Cyb5b, Reep6, Cs, Bckdha, Serhl, Mplkip, Msra, Commd9, Trappc3, Dnajb9, Mxd3, Pck1, Kif13a, Gm20559, Idh3b, Ap4m1, Sgta, Aspa,
Mrps2, Npc2, Dnajc4, Miip, Lcmt1, Nudt7, Mfn1, Ppa1, Spon2, Dnajb2, Ube2m, Naa40, Polr3g, Lpin1, Cdca3, Ankzf1, Cox7a2l, Gucy1a1, Gmnn, Uqcrfs1, Uqcc1, Islr, Rnf135, Atp1a2, Impdh1,
Sbk1, Camk1, Hnmt, Kmt2c, Hspe1, Ca3, Tmem45b, Slc25a10, Kmt5a, Parp10, Tha1, Cisd1, Pdk2, Flad1, Suclg1, Hmgn5, Phtf2, Klf9, Rhog, Urm1, Ago2, Tlcd1, Xab2, Cebpa, Etfrf1,
Bcl2l13, Dleu2, Aldoc, Apex2, Psmd3, Mrpl45, Ndufv3, Cenpv, Jarid2, Stat5a, Ndufv1, Pcca, Snrk, Limd1, Pigc, B4galt1, Reep1, Mbd6, Mmd, Cyp27a1, Letmd1, Ikbke, Kctd12, Mrps7, Hsd17b4,
St13, Hibadh, Hpgd, Mest, Pctp, Mdh2, Acbd6, Cox7a1, Cpped1, Gatd3a, Clcn2, Dolk, Creld1, Ca2, Fh1, Susd2, Coa5, AU020206, Eci2, Adhfe1, Mrpl58, Pepd, Arrb1, Emc9, Clstn3,
Mlxipl, Paip2, Cdc37, Tgfbi, Mtmr14, Sowahc, Scd1, Tpcn2, Ecsit, Rtf2, Akr1c14, Mavs, Cenpf, Xdh, Acaa1b, Cib2, Acer2, Bnip3l, Celsr3, G3bp2, Cirbp, Rfc1, Cdca5, Dnmt3b, Ndufaf3,
Cmbl, Fetub, Mc2r, Egln3, Coq3, Tinag, G6pdx, Aldh2, Dennd2d, Sirt3, Mmd2, Apmap, Dlk1, Glipr1l2, Zfp943, Mtor, Bag6, Lias, Ints9, Pnpla2, Ncoa1, Chchd6, Chrdl1, Ppp1r1b, Dcph1,
Igf1, Fars2, Acat1, Scd3, Zfp189, Ndufs2, Iigp1, Lsm2, Abhd5, Ciao3, Mrrf, Anapc11, Ovca2, Pemt, Vdac1, Znhit1, Acot13, Gstz1, Tfrc, Ces1d, Gngt1, Cul2, Tmem268, Prpf38a, Mia2,
Cab39l, Tfpt, Coro1b, Ung, Atad3a, Coq6, Plekhf2, Gsc, Zfpl1, Mtx2, Nrde2, Dele1, Txnip, Spsb3, Cyb561d2, Slc25a20, Mlf2, Pgls, Tle1, Fam117a, Carhsp1, Taf6l, Prxl2a, Marc2, Nudt9,
Pla2g6, Ndrg2, Cxcl10, Dbp, Nkiras2, Gstk1, Atp5me, Slc7a10, Abcd3, Zfp672, Ndufa9, Isoc2b, Smc1a, Idh3a, Mrpl20, Mmp11, Adh1, B3gnt9, Cldn1, Naa10, Map3k6, Psme1, Zfp524, Mrpl12, Mrpl9,
Ints4, Klhl13, Taf1d, Bpifb5, Lyrm1, Nle1, Mycbp, Slc1a3, Ldb2, Ccnd3, Pdxp, H2-K1, Clp1, Tmem14c, Tmem242, Kdm8, Clpb, Cyth1, Cnpy3, Clcn3, Chchd3, Kdm5c, Resf1, Acyp1, Rnf10,
Btbd2, Mfap1a, Penk, Kif20a, Saa3, Slc66a1, Ptcd1, Aox1, Wdr62, Sgk3, Dohh, Ubap2l, Jmjd8, Vwa8, Mrps5, Higd2a, Hsdl2, Coa7, Pex19, Sox18, Stat1, Spag1, Sulf2, Higd1a, Lcn2,
Mbd1, Bkgd, Slc9b2, Ggt5, Psma1, Ncapg2, Mgst3, Cox14, Pmm1, Atp6v1b2, Nfib, Csad, Slc2a4, Lgals3bp, Nt5dc2, Rnf146, Mrps6, F11, Pard3b, Gyg1, Ndufb10, Psmb9, Gabarapl1, Ubxn1, S100a1,
BC003965, Sphk2, Gys1, Slc4a4, Hadha, Fuom, Hmox2, Prkag1, Tmem120b, Unc119, Pgd, Dcaf11, Peg3, Aldh1a7, Sult1a1, Aco2, Kyat3, Ptpa, Hopx, Entpd6, Plin5, Paqr4, Bcl2l10, Zfp395, Rxrg,
Rnpepl1, Arxes1, Zscan26, Lgals12, Cox8b, Rbp4, Cxcl16, Pcmtd1, Wdr90, Fahd1, Mrpl3, Prdx3, Lmo2, Apool, Mrpl53, Smarca1, Cog4, Coq5, Itih5, Tmed5, Prpf8, Tns2, Pex3, Aldh1l1, Lipe,
Slc31a1, Gucd1, Hmgcs1, Uqcrc1, Rpl5, Nudt16l1, Odr4, Nudt13, Rad51d, Hmmr, Rabl6, Ppargc1a, Ahsg, Tnfaip8, Hoxa9, Gpd2, Fbxo8, Pomt1, Isca2, Pwwp3a, Afg1l, Tst, Chp1, Zcchc8, Ywhae,
Sorl1, Slc25a11, Sfxn2, Pars2, Crat, Cdkl2, Timm10, Rtcb, Ss18l2, Mocs1, Spryd4, Ing4, Fxyd1, Pgm2, Apba3, Sf1, Aarsd1, Cp, Blvra, Rnaseh2c, Wnk4, Dlat, Plxnd1, Mcm7, Use1,
Ell2, Ndufb3, Gphn, Akr1e1, Fbh1, Atl2, Acot5, Kat2a, Ypel5, Dpy30, Chn1, Cd34, C1qtnf1, Zfand5, Map3k3, Adamts15, Ccdc163, Vps11, Cpt2, Abtb1, Hbp1, Txn2, Nsun5, Tbc1d13, Alg9,
Rin2, Lamtor2, Metap1d, Cd1d1, Npl, Timm9, Akt2, Cox5a, Haus3, Pdxk, S100b, Inmt, Dedd2, Lonp1, Pik3r1, Greb1, Tmcc3, Uba1, Ptcd2, Cryba1, Mrps30, Nmnat1, Kitl, Nabp1, Tpgs1,
Hsd17b11, Bcat2, Bet1, Tspo, Pafah2, Rtn3, Chst15, Tor1aip1, Col15a1, Rgl3, Hmbs, Rex1bd, Brdt, H1f0, Ngfr, Elof1, Slc1a5, Acaa2, Mrpl37, Cyp4b1, Pgap2, Lamtor3, Retreg2, Syne2, Kdm7a,
H3f3b, Gata6, Adig, Clmb, Eomes, Ddb2, Kcnb1, Tshr, Scarb1, Cpeb3, Chd4, Mmut, Sfi1, Ifrd2, Atp8a1, Nrg4, Fgl2, Decr1, Ap5s1, Washc1, Espn, Vldlr, Mrps22, Txndc12, Rbpms2,
Ndufc2, Foxo1, Hsd17b12, Chchd4, Sucla2, Dgat1, Acsl1, Gdf10, Hagh, Nr1h3, Pimreg, Mtx1, Mitf, Tmt1b, Rhot2, Lonp2, Cxcl13, Mrpl47, Men1, Kdm4b, Mterf4, Scd2, Lamtor4, Gfm2, Cwf19l1,
Dhrs7b, Pinlyp, Slc25a33, Ndrg1, Cyb561, Gda, Pop5, Uqcrh, Fgfrl1, Lgals4, Lrig1, Tmem131l, Gbp3, Eif2ak1, Ca5b, Immt, Wbp2, Tefm, St3gal6, Lrpprc, Ppm1m, Plod2, Endog, Fxr1, Nopchap1,
Plod1, Scara5, Zfyve21, Gnb5, Acox1, Acat2, Ciapin1, Hint2, Nipsnap1, Tmem101, Mrpl19, Cdip1, Pim3, Ppp4r3b, Septin9, Tmem186, Pradc1, Lamtor1, Gbp7, Trafd1, Ndufaf1, Agt, Serpinb8, Dus1l, Pnrc2,
Tmeff2, H2az2, Xrcc6, Aspn, Mcrip2, Esrra, Gpt, Grtp1, Vegfb, Zfp825, C1qtnf12, Syn2, Fkbp2, Pycr3, Armh4, Washc2, Mrpl11, Adtrp, Lpcat3, Ndufa10, Ankrd24, Pex11a, Samm50, Tapbp, Capn6,
N4bp2l1, Pigyl, Zfp740, Marchf5, Egr1, Rita1, Eif4ebp2, Cox8a, Lrrc41, Mecr, Eaf2, Ndufs7, Prdx6, Ncbp2as2, Ppp1r1a, Sh2b2, Mpst, Frmd4b, Larp1b, Rgs2, Rreb1, Atp5f1b, Klf5, Mrpl46, Fah,
Srebf1, Tex261, Slc40a1, Slc7a12, Gfm1, Nrep, Aqp7, Ptgr3, Pde4b, Ech1, Mpnd, Sirt2, Ccnk, Gpi1, Cyc1, Pigo, Nudt19, Shfl, Eif4b, Ubxn8, Laptm4b, Slc25a19, Rtkn, Arl4a, Plekhj1,
Stc1, Sdha, Fasn, Cdc25b, Zfp386, Dhrs11, Acp5, Tfb1m, Lsm1, Pex6, Crygf, Atpaf2, Egln2, Asf1a, Lppos, Cidec, Hycc2, Ell, Xylt2, Anp32a, Timm22, Mgll, Cenpm, Sort1, Hmgcl,
Ahcyl2, Acy3, Ogfod2, C030006K11Rik, Slc24a3, Spg21, Dhcr7, Nudt5, Ginm1, Gpx3, Cenatac, Fmo1, Acly, Scg2, Zbtb20, Tlcd2, Hmg20b, Coasy, Hsd11b2, Hnrnpc, Ehd2, Ebf2, Slc39a3, Dapk3, Col5a3,
Slc25a35, Twf2, Sec14l1, Fem1a, Bscl2, Sesn1, Cutc, Plbd1, Eci1, Ctdnep1, Plin2, Plaat3, Naglu, Ubl3, Dlst, Tkt, Dkk2, Fastkd1, Col6a2, Itga6, Cited4, Mrps23, Fgf10, Dalrd3, Tab3,
Nme3, Plscr1, F8, Ogn, Supt5, Itpka, Gale, Mlycd, Ddx39b, Acad9, Ssbp4, Akap8l, Atraid, A530016L24Rik, Mtfp1, Clpp, Olfr64, Pccb, Mc5r, Trim12a, Poldip2, Emc2, Mtres1, Clptm1, Wwox,
Dazap1, Tor2a, Dhrs7, Cln3, Zfp36l1, Aifm1, Ogdh, Ctns, Abcc5, Mib2, Ndufb5, Rmc1, Aldh9a1, Clybl, Mrpl38, Dmrt2, Macrod1, Fbxw5, Apoc4, Nsdhl, Lman2, Pex16, Ermp1, Sh3glb2, Nat8f1,
Abcb7, Hebp1, Btf3l4, Rbks, Egln1, Tmigd1, Enpep, Ndufb8, Ccnb2, Gdap10, Ces2e, Osr2, Ca13, Capn1, Cenpa, Nadk, Mat2a, Por, Zfand2b, Etfbkmt, Tmem192, Pus10, Slc44a3, Trim41, Dram2,
Col6a1, Akap9, Pfkfb3, Acadm, Ppp2r1b, Mrps35, Scamp3, Acadvl, Lmo4, Angptl4, Prkaca, Popdc3, Tmem158, Cnnm2, Lenep, Acads, Ivd, Rnf44, Angptl2, Tmem11, Coxfa4, Mrpl35, Tecr, Chd8, Pmm2,
Apoc2, Mfsd8, Tmt1a, Kif11, Tmem161a, Phpt1, Mpdu1, Ndufb7, Prodh, Ndufb11, Ifi30, Pcx, Opa1, Rab3d, Slc25a42, P2rx4, Rmdn1, Atp6v1e1, Stx2, Pef1, Tmem82, Cbr1, Ldhb, Mknk2, Aldh4a1,
Oplah, Galt, Map3k11, Itpk1, Abhd14b, Cmc2, Ppargc1b, Pdcd4, Tmx1, Bcar3, Art3, Ruvbl2, Adipoq, Idh1, Etfa, Usp19, Acot1, Ralgds, Lum, Adora1, Ndufb2, 2010003K11Rik, Phf12, Cryz, Igfbp5,
Gatc, Dhrs4, Adissp, Hspbp1, Trak1, Psen2, Fbxl6, Pts, Scn7a, Alad, Vac14, Akr7a5, Agtr2, Rdh13, Rpp25, Hdhd3, Gnpat, Lss, Zdhhc7, Qdpr, Msrb2, Cox7a2, Dnajc11, Fmc1, Rbm47,
Cenpq, Grhpr, Cd320, Gys2, Atp6v0b, Srrd, Sdr42e1, Fiz1, Rab13, Agl, Lcp1, Slc35h1, Tmem53, Nsg1, Tob2, Adam17, Gpr155, Eif2b4, Oxnad1, Zbed3, Fkbp4, Mid1ip1, Appbp2, Sdhd, Mt1,
Osgin2, Tbrg4, Spen, Nt5m, Rab15, Mbtd1, Mrpl15, Qki, Slc25a22, Igfbp4, Mvd, Igfbp6, Tpp1, Gramd1a, Slc27a4, Cdk2ap2, Egr2, Retnla, Dtx2, Map3k8, Dbi, L3hypdh, Zfp93, Echdc3, Pbx2,
Fgfr1, Mlec, Cdkn2c, Gadd45gip1, Clec3b, Cav2, Fip1l1, Dpf3, Ifi203, Ascc1, Pus3, Oit3, Ubac1, Cyhr1, Klb, Rnf167, Tnrc6b, Irs1, Nrm, Apoc1, Mpzl2, Etfb, C1ra, Entpd5, Acvr2b,
Cbx4, Polr3gl, Slc16a2, Ramp2, Dipk1b, Chdh, Fdxr, Lipg, Sparcl1, Dcakd, Stom, Ank, Chpt1, Prlr, Prrc2a, Mdh1, Mccc1, Hsd17b8, Lmf1, Ubiad1, Timp4, Angptl8, Eif2b1, Jagn1, Acsf3,
Pcyox1, Fastk, Xylb, Gcdh, Aip, Isoc1, Ptger3, Ppara, Creg1, Rab1b, Tenm4, Aamdc, Ints12, Casp3, Wdr83, Mrap, Steap4, Cldn11, Adrb3, Bltp2, Acss2, Sema4b, Psmd13, Lpl, Ctr9,
Echdc1, Idh3g, Uba7, Eef2, Tomm6, Echdc2, Spon1, Sptssa, Sord, Zfp768, Atp5f1d, Ovgp1, Add3, Gpr146, Ptges2, Atxn7l1, Ahsa1, Spns1, Spdl1, Slc25a39, Ctsc, Ero1a, Pdhb, Cdkn2a, Sdhb,
Rab40b, Micos13, AI464131, Pdk1, Ndufv2, Ubap1, Brd2, Polg, Vrk3, Hexim1, Plvap, Mkks, Col9a2, Acacb, Abcb8, Bap1, Prcc, Lypd1, Krt36, Wnt3, Hadh, Selenbp1, Tmem216, Grina, Thrsp,
Nupr1, Mogs, Exoc6, Hspa12b, Abcg1, C9orf72, Oxa1l, Blmh, Skic2, Ndufa6, Wipi1, Aldoa, Hsd3b7, Ak4, Tcf19, Apln, Cby1, Grpel1, Htra1, Eif4e3, Cdk16, Abhd6, Rnf185, Timm13, Mast1,
Wdr45, Sigmar1, Uqcrc2, Tgoln1, Ffar2, Uqcc3, Pank1, Pnkd, Mgst2, Pdk4, Stx18, Crtc2, Taldo1, Brca1, Arap2, Baiap2, Lcorl
